GSE143319 Healthy-Obese Hs SubcutAdipose
Homo sapiens, Enrichr library Diabetes Perturbations GEO 2022

Study: GSE143319
Set type: genes differentially expressed in disease samples or models against controls
Resource: https://appyters.maayanlab.cloud/#/Gene_Expression_T2D_Signatures

Up-regulated or higher (141):
- FASN (fatty acid synthase)
- GOLGA8H (golgin A8 family member H)
- NHERF4 (NHERF family PDZ scaffold protein 4)
- XAGE3 (X antigen family member 3)
- FOXB1 (forkhead box B1)
- FFAR1 (free fatty acid receptor 1)
- TBC1D3C (TBC1 domain family member 3C)
- NDUFC2-KCTD14 (NDUFC2-KCTD14 readthrough)
- CSN1S1 (casein alpha s1)
- DGAT2L6 (diacylglycerol O-acyltransferase 2 like 6)
- STOX1 (storkhead box 1)
- CACNA1G (calcium voltage-gated channel subunit alpha1 G)
- TMEM210 (transmembrane protein 210)
- CLEC1B (C-type lectin domain family 1 member B)
- GLUL (glutamate-ammonia ligase)
- LRTM1 (leucine rich repeat transmembrane protein 1)
- CABP5 (calcium binding protein 5)
- HSFX1 (heat shock transcription factor family, X-linked 1)
- PRPH (peripherin)
- SLFN14 (schlafen family member 14)
- RGS3 (regulator of G protein signaling 3)
- TMPRSS15 (transmembrane serine protease 15)
- KLHDC7A (kelch domain containing 7A)
- FOXI2 (forkhead box I2)
- ZNF75A (zinc finger protein 75A)
- SLC27A2 (solute carrier family 27 member 2)
- SCUBE1 (signal peptide, CUB domain and EGF like domain containing 1)
- TMEM52 (transmembrane protein 52)
- AMH (anti-Mullerian hormone)
- RGPD4 (RANBP2 like and GRIP domain containing 4)
- HLA-DRB4 (major histocompatibility complex, class II, DR beta 4)
- GP6 (glycoprotein VI platelet)
- TPSD1 (tryptase delta 1)
- TMEM121 (transmembrane protein 121)
- GSTT2B (glutathione S-transferase theta 2B)
- CCDC154 (coiled-coil domain containing 154)
- LMTK1 (lemur tail kinase 1)
- E2F7 (E2F transcription factor 7)
- CCDC116 (coiled-coil domain containing 116)
- NPIPB11 (nuclear pore complex interacting protein family member B11)
- LRRC4B (leucine rich repeat containing 4B)
- MROH6 (maestro heat like repeat family member 6)
- NPB (neuropeptide B)
- B3GNT6 (UDP-GlcNAc:betaGal beta-1,3-N-acetylglucosaminyltransferase 6)
- GGN (gametogenetin)
- SLC2A4 (solute carrier family 2 member 4)
- MMEL1 (membrane metalloendopeptidase like 1)
- KRT80 (keratin 80)
- APOB (apolipoprotein B)
- SCGN (secretagogin, EF-hand calcium binding protein)
- ST8SIA3 (ST8 alpha-N-acetyl-neuraminide alpha-2,8-sialyltransferase 3)
- OPN4 (opsin 4)
- C4B (complement C4B (Chido/Rodgers blood group))
- IFITM10 (interferon induced transmembrane protein 10)
- NPIPB15 (nuclear pore complex interacting protein family member B15)
- CSH1 (chorionic somatomammotropin hormone 1)
- ADH1A (alcohol dehydrogenase 1A (class I), alpha polypeptide)
- AZGP1 (alpha-2-glycoprotein 1, zinc-binding)
- CASQ2 (calsequestrin 2)
- OR2A42 (olfactory receptor family 2 subfamily A member 42)
- IZUMO4 (IZUMO family member 4)
- ASPG (asparaginase)
- BIRC5 (baculoviral IAP repeat containing 5)
- NRGN (neurogranin)
- GLIS1 (GLIS family zinc finger 1)
- RORB (RAR related orphan receptor B)
- FHOD3 (formin homology 2 domain containing 3)
- GRIK4 (glutamate ionotropic receptor kainate type subunit 4)
- WFIKKN1 (WAP, follistatin/kazal, immunoglobulin, kunitz and netrin domain containing 1)
- PSD (pleckstrin and Sec7 domain containing)
- C4B_2 (complement component 4B (Chido/Rodgers blood group), copy 2)
- POMZP3 (POM121 and ZP3 fusion)
- TSACC (TSSK6 activating cochaperone)
- USP17L2 (ubiquitin specific peptidase 17 like family member 2)
- POMC (proopiomelanocortin)
- PGAM2 (phosphoglycerate mutase 2)
- PRAP1 (proline rich acidic protein 1)
- ZDHHC11 (zDHHC palmitoyltransferase 11)
- ATP6V1B1 (ATPase H+ transporting V1 subunit B1)
- ERICH4 (glutamate rich 4)
- PACSIN1 (protein kinase C and casein kinase substrate in neurons 1)
- URAD (ureidoimidazoline (2-oxo-4-hydroxy-4-carboxy-5-) decarboxylase)
- CECR2 (CECR2 histone acetyl-lysine reader)
- MYL4 (myosin light chain 4)
- ASPRV1 (aspartic peptidase retroviral like 1)
- BMP3 (bone morphogenetic protein 3)
- APOM (apolipoprotein M)
- EIF3CL (eukaryotic translation initiation factor 3 subunit C like)
- CISH (cytokine inducible SH2 containing protein)
- FEZF2 (FEZ family zinc finger 2)
- HS3ST3A1 (heparan sulfate-glucosamine 3-sulfotransferase 3A1)
- S100A1 (S100 calcium binding protein A1)
- TREML1 (triggering receptor expressed on myeloid cells like 1)
- IL12A (interleukin 12A)
- CTAGE4 (CTAGE family member 4)
- RASL10B (RAS like family 10 member B)
- PIWIL3 (piwi like RNA-mediated gene silencing 3)
- SLC16A9 (solute carrier family 16 member 9)
- CYP2D6 (cytochrome P450 family 2 subfamily D member 6 (gene/pseudogene))
- TRIM6-TRIM34 (TRIM6-TRIM34 readthrough)
- CXCL5 (C-X-C motif chemokine ligand 5)
- MUC3A (mucin 3A, cell surface associated)
- GRID2 (glutamate ionotropic receptor delta type subunit 2)
- SAA4 (serum amyloid A4, constitutive)
- POTEG (POTE ankyrin domain family member G)
- PTPRQ (protein tyrosine phosphatase receptor type Q)
- NANOGP8 (Nanog homeobox retrogene P8)
- TMEM265 (transmembrane protein 265)
- KCNE2 (potassium voltage-gated channel subfamily E regulatory subunit 2)
- CLDN9 (claudin 9)
- MANSC4 (MANSC domain containing 4)
- SPX (spexin hormone)
- VWA3A (von Willebrand factor A domain containing 3A)
- PF4V1 (platelet factor 4 variant 1)
- FGF17 (fibroblast growth factor 17)
- GCK (glucokinase)
- OR2AE1 (olfactory receptor family 2 subfamily AE member 1)
- ANKRD53 (ankyrin repeat domain 53)
- SAPCD1 (suppressor APC domain containing 1)
- CKB (creatine kinase B)
- ADGRB3 (adhesion G protein-coupled receptor B3)
- MND1 (meiotic nuclear divisions 1)
- SLC6A13 (solute carrier family 6 member 13)
- TMEM63C (transmembrane protein 63C)
- FAM86B2 (family with sequence similarity 86 member B2)
- ALPK3 (alpha kinase 3)
- CCNA1 (cyclin A1)
- GYS2 (glycogen synthase 2)
- PRSS50 (serine protease 50)
- MYOM2 (myomesin 2)
- PPAN-P2RY11 (PPAN-P2RY11 readthrough)
- OR11H7 (olfactory receptor family 11 subfamily H member 7 (gene/pseudogene))
- DEFB132 (defensin beta 132)
- PIWIL1 (piwi like RNA-mediated gene silencing 1)
- PAEP (progestagen associated endometrial protein)
- RPS10-NUDT3 (RPS10-NUDT3 readthrough)
- IQCJ-SCHIP1 (IQCJ-SCHIP1 readthrough)
- TMPRSS9 (transmembrane serine protease 9)
- TTC36 (tetratricopeptide repeat domain 36)
- F8A3 (coagulation factor VIII associated 3)
- MYOC (myocilin)
